CPC009 HT29 6H-BRD-K83670234-10.0
Homo sapiens, Enrichr library LINCS L1000 Chem Pert

Set type: genes differentially expressed after treatment with a drug or compound
Resource: https://clue.io/

Up-regulated or higher (37):
- ADARB1 (adenosine deaminase RNA specific B1)
- ADCK2 (aarF domain containing kinase 2)
- ASRGL1 (asparaginase and isoaspartyl peptidase 1)
- ATP6V0A1 (ATPase H+ transporting V0 subunit a1)
- ATXN2L (ataxin 2 like)
- CAPN9 (calpain 9)
- CARMIL1 (capping protein regulator and myosin 1 linker 1)
- CCND2 (cyclin D2)
- CD44 (CD44 molecule (IN blood group))
- CEP68 (centrosomal protein 68)
- CLOCK (clock circadian regulator)
- CLU (clusterin)
- COX7C (cytochrome c oxidase subunit 7C)
- CPA2 (carboxypeptidase A2)
- CYP1A2 (cytochrome P450 family 1 subfamily A member 2)
- DCAF11 (DDB1 and CUL4 associated factor 11)
- DECR2 (2,4-dienoyl-CoA reductase 2)
- DMWD (DM1 locus, WD repeat containing)
- DPP4 (dipeptidyl peptidase 4)
- EHBP1 (EH domain binding protein 1)
- ENSA (endosulfine alpha)
- EPOR (erythropoietin receptor)
- ERG (ETS transcription factor ERG)
- ESR1 (estrogen receptor 1)
- FEN1 (flap structure-specific endonuclease 1)
- FGFR3 (fibroblast growth factor receptor 3)
- ID2 (inhibitor of DNA binding 2)
- ID4 (inhibitor of DNA binding 4)
- IL16 (interleukin 16)
- ITGA2B (integrin subunit alpha 2b)
- ITGA4 (integrin subunit alpha 4)
- KCND3 (potassium voltage-gated channel subfamily D member 3)
- LHCGR (luteinizing hormone/choriogonadotropin receptor)
- MIA2 (MIA SH3 domain ER export factor 2)
- NPAS2 (neuronal PAS domain protein 2)
- PAX8 (paired box 8)
- SMARCA4 (SWI/SNF related BAF chromatin remodeling complex subunit ATPase 4)

Down-regulated or lower (61):
AICDA ALDOA ALOX5AP AP3S2 ARHGAP25 ARPC2 ATP2C1 ATXN7L1 AURKA BAD BCAT2 CASP3 CCN2 COL8A1 COPS7A CREBBP CTRL CYLD CYP4A11 DEPDC5 DHRS2 DR1 EED ELAC1 FERMT2
GABRB3 GFER GPHN HDAC6 HROB INPP1 ITGB3 JMJD6 KLHL21 LIPA LPGAT1 MNAT1 NPBWR2 NPEPL1 NPRL2 NR2F6 NTRK2 OR2W1 PLXNA1 PMP22 PMPCA PNLIPRP2 PPIL2 PSMD10 PSMD2
RARB RPN1 SH3BP5 SIKE1 SLC25A14 SMNDC1 SOX11 ST3GAL6 WNT7A WSB2 ZNF586
